Organism: Homo sapiens
Source: Harmonizome dataset Tahoe Therapeutics Tahoe 100M Perturbation Atlas
Set type: drug perturbation
Association: gene-drug perturbation associations by differential expression of gene following drug perturbation
Measurement: gene expression by RNA-seq

Increased expression (100):
- RPS3 (ribosomal protein S3)
- FTL (ferritin light chain)
- VIM (vimentin)
- TMSB10 (thymosin beta 10)
- RPS12 (ribosomal protein S12)
- HSP90AB1 (heat shock protein 90 alpha family class B member 1)
- MT2A (metallothionein 2A)
- RPL18 (ribosomal protein L18)
- CALM1 (calmodulin 1)
- DDIT4 (DNA damage inducible transcript 4)
- RPL36 (ribosomal protein L36)
- ATP13A3 (ATPase 13A3)
- RPL12 (ribosomal protein L12)
- PTMA (prothymosin alpha)
- YBX3 (Y-box binding protein 3)
- PPP1R15A (protein phosphatase 1 regulatory subunit 15A)
- RPS2 (ribosomal protein S2)
- RPLP2 (ribosomal protein lateral stalk subunit P2)
- PNISR (PNN interacting serine and arginine rich protein)
- RPS7 (ribosomal protein S7)
- RPL17-C18orf32 (RPL17-C18orf32 readthrough)
- DTNA (dystrobrevin alpha)
- NUP58 (nucleoporin 58)
- CD109 (CD109 molecule)
- SRRM2 (serine/arginine repetitive matrix 2)
- WDR43 (WD repeat domain 43)
- CTNNB1 (catenin beta 1)
- NPM1 (nucleophosmin 1)
- HILPDA (hypoxia inducible lipid droplet associated)
- TAF1D (TATA-box binding protein associated factor, RNA polymerase I subunit D)
- RNF145 (ring finger protein 145)
- KMT2E (lysine methyltransferase 2E (inactive))
- ANP32B (acidic nuclear phosphoprotein 32 family member B)
- MXI1 (MAX interactor 1, dimerization protein)
- GPBP1 (GC-rich promoter binding protein 1)
- FTH1 (ferritin heavy chain 1)
- RPS17 (ribosomal protein S17)
- ANXA2 (annexin A2)
- RPL21 (ribosomal protein L21)
- WDR45B (WD repeat domain 45B)
- ZNF292 (zinc finger protein 292)
- RPL13A (ribosomal protein L13a)
- CHD1 (chromodomain helicase DNA binding protein 1)
- RPL37A (ribosomal protein L37a)
- LUC7L3 (LUC7 like 3 pre-mRNA splicing factor)
- CSDE1 (cold shock domain containing E1)
- EIF3A (eukaryotic translation initiation factor 3 subunit A)
- RPL7 (ribosomal protein L7)
- MYC (MYC proto-oncogene, bHLH transcription factor)
- BHLHE40 (basic helix-loop-helix family member e40)
- RLF (RLF zinc finger)
- P4HA1 (prolyl 4-hydroxylase subunit alpha 1)
- RPL26 (ribosomal protein L26)
- SET (SET nuclear proto-oncogene)
- VEZT (vezatin, adherens junctions transmembrane protein)
- SPAG9 (sperm associated antigen 9)
- KLF6 (KLF transcription factor 6)
- PRRC2A (proline rich coiled-coil 2A)
- CSTB (cystatin B)
- HNRNPU (heterogeneous nuclear ribonucleoprotein U)
- CCL20 (C-C motif chemokine ligand 20)
- UBA6 (ubiquitin like modifier activating enzyme 6)
- GOLGA4 (golgin A4)
- EIF2S2 (eukaryotic translation initiation factor 2 subunit beta)
- PSME4 (proteasome activator subunit 4)
- SRSF11 (serine and arginine rich splicing factor 11)
- RPS27 (ribosomal protein S27)
- RACK1 (receptor for activated C kinase 1)
- GADD45A (growth arrest and DNA damage inducible alpha)
- PRRC2C (proline rich coiled-coil 2C)
- SERPINE1 (serpin family E member 1)
- TMF1 (TATA element modulatory factor 1)
- SERINC1 (serine incorporator 1)
- NRP2 (neuropilin 2)
- FLNA (filamin A)
- ARGLU1 (arginine and glutamate rich 1)
- PICALM (phosphatidylinositol binding clathrin assembly protein)
- DHX36 (DEAH-box helicase 36)
- YTHDC1 (YTH N6-methyladenosine RNA binding protein C1)
- TOP1 (DNA topoisomerase I)
- RPL35 (ribosomal protein L35)
- KDELR1 (KDEL endoplasmic reticulum protein retention receptor 1)
- FGFR1 (fibroblast growth factor receptor 1)
- ZFP36L1 (ZFP36 like 1 zinc finger CCCH-type)
- SEC62 (SEC62 preprotein translocation factor)
- MTF2 (metal response element binding transcription factor 2)
- USP3 (ubiquitin specific peptidase 3)
- RAB8B (RAB8B, member RAS oncogene family)
- RAI1 (retinoic acid induced 1)
- BRD2 (bromodomain containing 2)
- KMT2C (lysine methyltransferase 2C)
- ABI1 (abl interactor 1)
- KDM3A (lysine demethylase 3A)
- ARHGAP21 (Rho GTPase activating protein 21)
- B2M (beta-2-microglobulin)
- ITSN2 (intersectin 2)
- HDAC3 (histone deacetylase 3)
- UGCG (UDP-glucose ceramide glucosyltransferase)
- BTAF1 (B-TFIID TATA-box binding protein associated factor 1)
- SREK1 (splicing regulatory glutamic acid and lysine rich protein 1)

Decreased expression (100):
GAPDH, ACTG1, RPL35A, POTEF, PABPC1, AHNAK, EXT1, ASPH, PLEKHA5, PRKG1, GPC6, SLC8A1, PTPRG, SAMD3, NAV1, CD44, PTK2, RPS23, PHACTR1, AKAP12, EFNA5, CDH13, NDRG1, TM4SF1, NTM,
TRIO, KIAA1549L, UBC, RPS6, CDK6, PDE4D, TPT1, HMGA2, SMURF2, IMMP2L, KIAA1217, NALF1, RBMS3, HNRNPA2B1, MAPKAP1, NLGN1, RIGI, TANC2, MAP4K4, RPS24, KDM4C, GBE1, HSP90B1, BRIP1, MSR1,
LIMCH1, EMP1, SLC38A2, UBR5, RPL34, ARPC2, YWHAB, RPL8, SAMD4A, SASH1, VPS13B, CDK12, FNDC3B, RPS11, MACF1, ADAMTS6, ANK3, SDCCAG8, INTS6, CFAP251, LSAMP, SRGAP1, LPP, ASAP1, ZBTB20,
MTHFD1L, PBX3, SP100, ANTXR2, RPL38, BPTF, S100A10, CTNNA1, VCL, AGAP1, DSCAM, KCNMA1, OSMR, PARD3, MAP1B, TXNRD1, ZNF804A, EIF4G3, MBD5, AP3B1, PRKCE, RAD51B, APBB2, C2CD2, EIF1

Gene set: Canagliflozin (hemihydrate)_LOX-IMVI
Canagliflozin (hemihydrate) perturbation in LOX-IMVI cell line (Tahoe Therapeutics)
